# CPC019 HT29 6H-BRD-K68007270-10.0

Organism: Homo sapiens
Source: Enrichr library LINCS L1000 Chem Pert
Set type: genes differentially expressed after treatment with a drug or compound
Resource: https://clue.io/

Up-regulated or higher (29):
- ADAMTS8 (ADAM metallopeptidase with thrombospondin type 1 motif 8)
- ADH5 (alcohol dehydrogenase 5 (class III), chi polypeptide)
- AIMP2 (aminoacyl tRNA synthetase complex interacting multifunctional protein 2)
- ANK2 (ankyrin 2)
- APAF1 (apoptotic peptidase activating factor 1)
- APOBR (apolipoprotein B receptor)
- ARHGAP28 (Rho GTPase activating protein 28)
- ARID4B (AT-rich interaction domain 4B)
- BATF (basic leucine zipper ATF-like transcription factor)
- CA12 (carbonic anhydrase 12)
- CACYBP (calcyclin binding protein)
- CASP10 (caspase 10)
- CCDC144A (coiled-coil domain containing 144A)
- CD4 (CD4 molecule)
- CLPX (caseinolytic mitochondrial matrix peptidase chaperone subunit X)
- CPNE1 (copine 1)
- CPNE6 (copine 6)
- DSG2 (desmoglein 2)
- EP400 (E1A binding protein p400)
- ETF1 (eukaryotic translation termination factor 1)
- FERMT2 (FERM domain containing kindlin 2)
- GBE1 (1,4-alpha-glucan branching enzyme 1)
- IFNA2 (interferon alpha 2)
- MCOLN1 (mucolipin TRP cation channel 1)
- MNAT1 (MNAT1 component of CDK activating kinase)
- NFKBIB (NFKB inhibitor beta)
- NOTCH1 (notch receptor 1)
- PLS1 (plastin 1)
- TM4SF1 (transmembrane 4 L six family member 1)

Down-regulated or lower (23):
ZRSR2 DNM1L DUSP4 DPT BEX4 ZNF821 DAXX ADGRA2 CUL9 DDR1 NPAS2 NPM1 RGS10 GATA3 SYDE1 CAPN10 ITIH4 ZNF862 ATP6V0E1 HMOX1 ACO2 PPIE NR4A3
